Gene set: Cell-Permeable Stapled Peptide Coactivator GSE108308 5
Species: Homo sapiens
Database: Enrichr library RNAseq Automatic GEO Signatures Human
Study: GSE108308
Set type: genes differentially expressed between conditions of a GEO RNA-seq study

Up-regulated or higher (250):
DNAJC3 MSMO1 NSMF MVK IFRD1 MID1IP1 NUPR1 TMEM131L SLK ZNF331 ISG20 CARS1 TIMM17A TNFRSF11B SNHG33 NCOA7 SACK1A LSS RRP12 DUSP4 EIF2S2 DDX21 GNL3 ABCG2 GCLM
CNNM2 TENT5A NEK8 MLEC BICD1 KRT80 WDR45B LONRF2 DKK1 ARMCX3 IRS2 FAM3C NACA4P NFXL1 PDIA3 IER5L MAFG CLIP1 NFE2L2 DHCR7 PPP1R2 AC141586.5 SERP1 EIF3A ANKHD1
DDIT3 LONRF1 RP11-574K11.31 ZNF252P TLE1 SRPRB FDFT1 NOC3L LRP8 CDC6 LPIN1 TBC1D7 ARAP2 MTHFR EIF2AK3 ATF3 ADM2 TVP23C-CDRT4 ITGB1P1 SLC3A2 UFM1 THAP5 ERLEC1 SETX TXNRD1
ALG2 SLC7A11 HERPUD1 CEBPG ARSG USP10 ARFGAP3 ETS2 ADGRE2 DDIT4 PTPN21 PNPLA8 WARS1 SEC24D LMCD1 KIF21A FOSL2 HMGCR SSR3 HHLA1 IRF2BP2 DNAJC10 SARS1 VEGFA CH17-472G23.4
HSPA13 MMAB IER3 TIPARP SCD SELENOK RPL23AP31 PHLDA2 UGGT1 SSR1 SLC4A1 AKIRIN2 CHMP4B PRELID3B CACNA1D GFPT1 N4BP3 TASOR2 SLC2A6 SH3BP5 FICD LDLR CEBPB METRN HSD17B12
NUCB2 EXT1 PMM2 SLC7A5 BCL9L ARHGAP29 DNAJB9 ATP2B1 CYP51A1 ME1 SRP19 MARS1 CYP1A1 INSIG1 SQLE TMEM39A AZI2 MTHFD2 YARS1 MT2A STC1 DNAJB11 IRGQ PDP2 TMEM45B
RNF149 ZBTB21 MVD STX3 JUN RP11-334L9.1 DERL2 SDC3 SLC39A7 AP000275.65 WNK1 NEDD9 SLC33A1 LRRC59 HSPA5 SLC2A1 NRP1 DUSP3 JUND DUSP8 ATF4 PAWR TRIB3 STARD4 EDEM3
ST3GAL1 CYCS C2CD2L AFTPH FKBP14 BHLHE40 SPAG9 AHRR HMGCS1 SEC23B SHMT2 HSP90B1 CCSER2 UGDH SAMD4A SLC20A1 LARP1B DNAJC25 RRBP1 ATAT1 RP11-367E12.4 PCDH9 NSDHL SLC25A36 CYP1B1
TAOK3 RP11-451G4.2 CPEB4 HM13 RPS3 STC2 TARS1 EMC2 DNAJB1 TXLNA SELENOS ZC3H15 CCNYL1 TBC1D30 ERRFI1 TES HYOU1 ZC3H7A SLC30A1 AGR2 ELOVL6 CARM1 ATXN1 SPIRE1 FNDC3B
H1-3 JDP2 GARS1 AJUBA RDH11 ABCC5 SGMS1 NBPF1 KCNK6 AP000769.1 GPR85 SIPA1L2 UBE2Q1 ANKRD11 WDR43 TRIM27 SLC7A1 SESN2 FAM133DP TFAP2A CYB561 GPR35 GADD45A IDI1 SUCO

Down-regulated or lower (250):
ABCC6P2 AC007192.4 ACOT8 ACTG1 ADGRL1 AKT2 AP1M2 APMAP AR ARHGEF19 ARID3A ARL6IP1 ARNT ATF7IP ATP5F1B ATP5MC1 ATP5MC2 ATP5MC3 ATP5ME ATP6V0C ATP6V1F BDH1 BRD3 BRINP2 C12orf57
C1orf21 CABLES2 CAPN12 CCN1 CCT7 CD63 CD81 CD9 CDCA4 CDCA7 CDIPT CHMP1A CHURC1-FNTB CMIP CMTM3 CNOT6 COMT COX6A1 COX6B1 COX6C COX7A2 COX8A CSE1L CSTF1 CTTN
CUTA CYC1 DCPH1 DDB1 DEXI DPM3 DYNLL2 EEF1A1 EFNA5 EIF3K EMC3-AS1 EMD EMILIN3 ETFA FANCG FANCI GABARAPL2 GABPB1 GAPDH GID8 GPR37L1 GREB1 GUK1 H2AJ H2AX
H2AZ1 H3-3A H4C3 HACL2 HEXIM1 HINT1 HIP1 HMGA1 HNRNPK HNRNPU HSPA1A HSPB1 HSPE1 ID1 ID2 IFITM3 IGFBP5 IKZF2 IMP3 IRF2BPL KRT18 KRT19 LAGE3 LAMA5 LDOC1
LSM2 LTBP1 MACROH2A2 MAGED1 MAPK13 MAPK3 MBOAT7 MCM2 MCM7 MGST2 MGST3 MIF MOB4 MORF4L1 MRPL13 MRPL37 MT-ATP6 MT-ATP8 MT-CO3 MT-ND2 MT-ND3 MT-ND4L MTA1 MTCH1 MYL6
N4BP2L1 NAT1 NDUFA1 NDUFAB1 NDUFB1 NDUFB8 NDUFS3 NDUFS5 NDUFV1 NHP2 NME2 NRAS NUDT17 OAZ2 OCIAD1 PAFAH1B2 PCBP1 PCDH19 PCGF3 PCLAF PET100 PFN2 PGAM1 PHF13 PKMYT1
PMFBP1 POLR2G PPIA PRDX1 PRPS2 PRR13 PRSS23 PSMB4 PSMB5 PSMB6 PTBP1 PTER PTPRF RAN RASSF5 RBM12 ROMO1 RP11-561B11.2 RP11-80H18.3 RPA1 RPL10A RPL11 RPL19 RPL23A RPL27
RPL29 RPL30 RPL35 RPL3P4 RPL41 RPL7A RPL8 RPL9 RPLP0 RPLP2 RPP25L RPRM RPS10 RPS11 RPS12 RPS13 RPS15 RPS16 RPS17 RPS18 RPS2 RPS20 RPS21 RPS27 RPS28
RPS29 RPS5 RPS7 SBK1 SEC11A SELENBP1 SH3BP1 SHISA5 SIVA1 SLC16A3 SLC2A4RG SLC4A2 SMARCA4 SMG1P5 SNRPD2 SNRPE SNRPG SPINT2 SPOPL SRR STMN1 STOML2 SUMO3 SUPT4H1 TBCA
TET1 TFF1 THAP11 TK1 TLE3 TM7SF3 TMEM179B TMEM205 TMEM248 TOMM34 TOP2A TPBG TPI1 TRIM59 TRMT1L TSPAN17 TUBA1B TUBA1C TUBB4B TXN TXNIP UQCRH YIPF2 ZMYND8 ZWINT
